Organism: Homo sapiens
Source: Harmonizome dataset CM4AI KOLF21J CRISPRi Gene Perturbation Atlas
Set type: gene perturbation
Association: gene-gene perturbation associations by differential expression of gene A following perturbation of gene B
Measurement: gene expression by RNA-seq

Increased expression (433):
PRKAB1 THNSL1 ARRDC1 FAM174A TMEM161B CYTL1 REC114 GNA11 ADAMTS10 LZTS1 CNIH2 DPPA2 RNF182 CNN1 MYRF GALNT14 MISO1 ASPN ZNF470 NAPEPLD CBARP PRSS23 MVK JAKMIP3 LINC02798
RNF212 LYRM9 H2AC11 MAP9 TSPEAR NDST3 RENBP CARD10 SPOCK2 NDST2 PDLIM4 SOX15 ZC3H11A PLEKHG2 ERN2 MICALL2 SLC25A45 ALG1L2 ADAMTS15 NAB2 CHRNE SACK1G LRRC8E MRPL45 DUS3L
PTGES PROKR1 NXPH4 POPDC1 RCBTB1 SLC5A9 THAP3 NEK10 ZBTB2 PRSS48 DUSP19 CCL2 SLC10A7 COLQ TMEM200C ACTR8 LEMD2 TUSC1 ZNF696 ZNF345 TFR2 SUSD5 CDK15 HLA-DPA1 ABCA7
ABCA5 RTP1 ZNF263 MPP3 EFS LUZP2 TP53TG5 ASGR1 MEF2B MX1 SERF1B STAG3 PHKG1 AKR1C1 MED10 BRK1 NINJ2 DCUN1D3 RAP2C BAAT TDRD7 TBC1D8B WDR90 C14orf39 KCNE3
GLIS1 KCNIP1 FTCD ARRDC2 C9orf153 CLSTN2 TAF1C ZNF225 SATB2 CLDN19 FKBP7 FKBP2 FKBP9 BEND3 MCHR1 SAPCD2 ZNF223 GLP1R DPP7 ATP4A TEX264 ARMC3 TMPRSS5 ANO9 TBC1D30
FMO4 FMO5 STX19 ARC TWNK H3C4 TMEM238L RTL4 C17orf114 ZNG1C LINC02560 APP-DT TMEM278 SPMIP4 EZHIP SELENOV STPG4 YJU2 UTP25 CIAO3 MYORG EOLA2 NTMT2 SLC66A1 ETFBKMT
ERFE CATSPERQ PLEKHG1 WDR33 PCDHB15 LCAT BICD2 NIPA1 MEDAG CATSPERG CTU1 CYP3A7 PTPRN PTPRB RRAGB COL4A3 PIGS C7orf78 HAAO FAM153A CPNE9 EFHB CAPN12 PLCXD2 PRSS16
KCNAB3 CP PP2D1 SOCS7 NPIPB6 KIAA1614 TNPO1 SLC41A2 DUSP18 SYT16 RBM48 ORC6 CACNG4 L1CAM ZNF25 CFAP46 C1QTNF7 PLEKHD1 SLC12A2 PIWIL2 S100G ZNF512B MLANA LRRK1 ENTPD3
NDNF PROSER2 SLC29A4 SLC47A1 DCAF4 SLC52A3 OAZ3 LIMCH1 TMEM130 P2RY12 DDX24 P2RX5 SLC45A1 LIN7B CDKN2AIP SEC14L6 HCK NEDD9 IL20RB TMEM62 NODAL MAN2A2 DNAH10 PLAT DENND4A
GOLPH3L RFX4 TM2D3 HHAT ATP2C2 MAP3K11 PLXNC1 NRK NRIP2 PCP4 FAM222A EVA1A HHLA1 PRSS3 KLHL1 PWWP2B TEX12 ENTPD6 TSPAN11 RBPJL ADAP2 ZNF658 KCTD19 C3orf62 TRIM9
TRIM3 ZNF213 AOC2 CDC42EP4 EBP SLC17A9 TMEM255B SYT4 SYT7 ENO4 KCP SPIN2B RMND1 FLRT1 RGS7 ZNF275 MAP6 DMRTA1 FAM111B FAHD1 ILDR2 MUC4 RELB TCTA ATF6B
FGF1 UBXN11 DND1 SDS NFKBID TMEM169 TSPYL4 CHST2 GFRAL RHBDL3 MST1 RASEF EVI5L MSH4 ZNF319 FAM114A1 AMDHD2 ADAM28 GATB CCDC160 HLA-DMA KCNH3 POTEJ POTEI NPAS2
KCNJ10 CLPSL2 TESK1 COL5A3 REEP6 DNAH6 TCF19 RUMY2 ELMOD3 WAS SAXO2 OLFML2B DGKA CLCF1 CDK5R1 MAFK FXYD2 GALC ANPEP HLA-E IL17C ZNF774 TMEM87B PSD4 PLCE1
ADAMTS17 ZNF30 ZNF214 EBF2 AJAP1 SUN2 ELN TULP2 ITLN2 NPPA HSF5 SSUH2 ZMYND15 SCGB1A1 TMEM150C CCDC152 STBD1 GPER1 CLK1 CYP46A1 LGALS3BP ARHGEF6 PDSS2 CHMP4A GUF1
VPS13D NDUFB6 CGAS NUBP2 BAG2 TMC6 SLC1A3 PLPP1 PTPN14 PKIB SVIP SLC1A5 UBA1 WDR12 AP2B1 ELOVL5 PRMT3 RAPGEF2 EPS15L1 PPIC RHEBL1 PARP9 ZNF528 NMB CPEB1
FLRT2 ADGRG5 ZNF891 ZNF7 CIMAP3 TAP1 TP73 C20orf203 FBXL6 RHD EZR METTL18 DAPK2 RAB39B ANKRD18B NOC4L NPIPB11 TACO1 MLLT6 HMSD PARS2 E2F8 GP6 FANCD2OS MROH6
PLEKHH3 PAK4 RIC3 DUSP4 CSDE1 SELENOI AFTPH FBXO22 RAP2B LRRC8D SMURF2 RIPOR2 CNBP GSPT2 PPM1D GPHRA TMEM126A HELZ NUP214 TMEM14B CFAP58 MSRB1 ASB13 SPOUT1 LYPD3
DNLZ ARHGAP27 POLR3G USP1 PSMB1 DENND11 SGPL1 RFTN2

Decreased expression (283):
KAT7, NDUFA3, SMAD3, CKLF, GLMP, ATG14, HSF2, KIF23, STXBP5, TAF2, MIER3, PYCR2, SULF1, ATP6AP1, SLC35D2, DCAF6, RPL11, ITM2A, ACVR1, HOOK1, RARG, OTUD7A, VMA22, MUTYH, PCED1B,
ADGRV1, NMRK1, SLC35B4, RNF146, USP53, GUCD1, SAR1A, ARHGEF10, CA8, CTNND2, MFAP1, RAB8A, ANKRD36, RUFY2, URM1, RFK, VPS26B, CADM2, OBI1, AGAP4, VWCE, EXT2, DECR1, SLC66A3, SCAMP4,
PTPN21, TCOF1, NOTCH3, PPP1R21, ACER3, GAMT, TMED8, DGLUCY, ZNRD2, KCTD10, EPOR, C21orf91, FKBP3, PICALM, ATP11A, CLCC1, ATR, GABPB1, WDR6, CNTRL, IGF1R, CHDH, HAUS3, RAMAC, LIPT1,
RPS6KA1, ALDOA, SP8, LPGAT1, UXT, ZNF189, REPIN1, ZNF550, MACIR, GARIN1B, A1BG, EPM2AIP1, RUBCNL, KAT5, TMF1, SLC44A5, NT5M, YJEFN3, ANKZF1, ALDH16A1, CROT, GUCA1B, ZNF681, RILP, RAB4B,
NCLN, LRWD1, SLC25A15, RUNDC1, TRHDE, RBM46, WIPF3, COG4, OAF, TOP3B, TUBE1, TTC23L, TRIM32, RSPO2, NOL9, FN3KRP, RBL2, RNF166, ANO4, P4HA2, TPD52, SNRPN, PZP, IGLON5, GPR156,
COMMD5, ALKBH4, A2M, C5orf15, CCDC28A, DYNC2LI1, IGSF11, PTGIS, MAPK8IP1, ARL2BP, DGAT1, HPSE2, CNST, NUDT16, LHFPL3, MGAT2, CTNS, DNAJC27, CMTM3, POLR3C, NBPF3, SPTBN4, TBC1D23, RASL12, ZFPL1,
ALG10, MRPL10, ERCC6, ZNF561, ZNF418, DAGLB, BCL6, BSPRY, LAMB1, TMEM39B, VLDLR, GRM4, CALCOCO1, SLITRK5, CKAP2L, ITGA2B, TARS2, TEAD3, APOBEC2, DCTN6, SYNGR2, PYGO2, RPS10, SRSF4, CAP1,
CLIP2, TRAPPC1, CAND1, HDHD2, SLC6A6, CCT6A, TMEM184C, ZPR1, CLDN4, ZNF525, PCLO, FZD6, RPL39L, CUX2, PSMC4, GEMIN7, ZMYND19, CLASRP, BUD13, HEXA, CLDN10, THAP5, MRPS22, ABHD2, WDFY1,
NCAPD2, C18orf54, THUMPD3, KXD1, NDUFB5, COL11A1, DEPDC1, UBA3, CDC14A, DNAJB11, CDK12, RIOK2, WASHC2A, MTSS2, NDUFV1, SLC66A2, FNDC4, AIMP1, TXNRD3, ENC1, RNF135, DYNLL2, EPG5, TMEM163, SERAC1,
NBPF12, ACER2, FANCC, NUDT11, GFUS, TRIM46, HSD11B2, LRP5, RCAN1, FXYD7, ZNF564, PPAN, RPUSD4, SNED1, ZDHHC23, ZNF805, UBQLN2, CAPN15, KDM7A, DHRS4L2, GABRA5, E2F6, ZNF8, NSUN3, GUK1,
C14orf93, SRSF1, KATNB1, CFL2, EFNA5, TINF2, KLHL5, SLC39A9, OSTF1, PTN, AP3B2, CHMP1A, CDH13, LONP1, F2R, CCNT1, TLL2, EID2, STIL, PPARD, FGF19, PRKCE, KDM3B, SEC22A, LRRC20,
DARS2, CSRNP2, PKN1, AFG1L, TAF8, CTCFL, SPART, NUDCD2

Set: RPL23
ribosomal protein L23. Ribosomes, the organelles that catalyze protein synthesis, consist of a small 40S subunit and a large 60S subunit. Together these subunits are composed of 4 RNA species and approximately 80 structurally distinct proteins. This gene encodes a ribosomal protein that is a component of the 60S subunit. The protein belongs to the L14P family of ribosomal proteins. It is located in the cytoplasm. This gene has been referred to as rpL17 because the encoded protein shares amino acid identity with ribosomal protein L17 from Saccharomyces cerevisiae; however, its official symbol is RPL23. As is typical for genes encoding ribosomal proteins, there are multiple processed pseudogenes of this gene dispersed through the genome. [provided by RefSeq, Jul 2008] (NCBI Entrez Gene Database, 9349)
